Set: Carbamazepine_SNU-423
Species: Homo sapiens
Database: Harmonizome dataset Tahoe Therapeutics Tahoe 100M Perturbation Atlas
Description: Carbamazepine perturbation in SNU-423 cell line (Tahoe Therapeutics)
Set type: drug perturbation
Association: gene-drug perturbation associations by differential expression of gene following drug perturbation
Measurement: gene expression by RNA-seq

Increased expression (100):
- SOD2 (superoxide dismutase 2)
- MYH9 (myosin heavy chain 9)
- FN1 (fibronectin 1)
- VIM (vimentin)
- HSP90AB1 (heat shock protein 90 alpha family class B member 1)
- SPTBN1 (spectrin beta, non-erythrocytic 1)
- IGFN1 (immunoglobulin like and fibronectin type III domain containing 1)
- PABPC1 (poly(A) binding protein cytoplasmic 1)
- EEF2 (eukaryotic translation elongation factor 2)
- NAMPT (nicotinamide phosphoribosyltransferase)
- OGA (O-GlcNAcase)
- ADM (adrenomedullin)
- NDRG1 (N-myc downstream regulated 1)
- ARRDC3 (arrestin domain containing 3)
- APLP2 (amyloid beta precursor like protein 2)
- NAV2 (neuron navigator 2)
- MYOF (myoferlin)
- COL6A3 (collagen type VI alpha 3 chain)
- FLNA (filamin A)
- TRIO (trio Rho guanine nucleotide exchange factor)
- NPM1 (nucleophosmin 1)
- ITGB1 (integrin subunit beta 1)
- LOXL2 (lysyl oxidase like 2)
- PPP1R15A (protein phosphatase 1 regulatory subunit 15A)
- MSN (moesin)
- PDE10A (phosphodiesterase 10A)
- APP (amyloid beta precursor protein)
- HUWE1 (HECT, UBA and WWE domain containing E3 ubiquitin protein ligase 1)
- CALR (calreticulin)
- SFTPA2 (surfactant protein A2)
- HLA-E (major histocompatibility complex, class I, E)
- CADM1 (cell adhesion molecule 1)
- HNRNPA1 (heterogeneous nuclear ribonucleoprotein A1)
- STAT1 (signal transducer and activator of transcription 1)
- MXI1 (MAX interactor 1, dimerization protein)
- ICAM1 (intercellular adhesion molecule 1)
- TNIP1 (TNFAIP3 interacting protein 1)
- VEGFA (vascular endothelial growth factor A)
- ELL2 (elongation factor for RNA polymerase II 2)
- HNRNPU (heterogeneous nuclear ribonucleoprotein U)
- FLNB (filamin B)
- CEP250 (centrosomal protein 250)
- RNF213 (ring finger protein 213)
- POLR2A (RNA polymerase II subunit A)
- ANXA2 (annexin A2)
- ANLN (anillin, actin binding protein)
- PGK1 (phosphoglycerate kinase 1)
- IGF2R (insulin like growth factor 2 receptor)
- KDM3A (lysine demethylase 3A)
- TMSB4X (thymosin beta 4 X-linked)
- RB1CC1 (RB1 inducible coiled-coil 1)
- SMAD3 (SMAD family member 3)
- OPTN (optineurin)
- SCD (stearoyl-CoA desaturase)
- WDFY1 (WD repeat and FYVE domain containing 1)
- HIF1A (hypoxia inducible factor 1 subunit alpha)
- SPAG9 (sperm associated antigen 9)
- ZMIZ1 (zinc finger MIZ-type containing 1)
- ESYT2 (extended synaptotagmin 2)
- FBXO32 (F-box protein 32)
- CANX (calnexin)
- GOLGA4 (golgin A4)
- SERPINE1 (serpin family E member 1)
- BACE2 (beta-secretase 2)
- AKAP12 (A-kinase anchoring protein 12)
- STC1 (stanniocalcin 1)
- CTSB (cathepsin B)
- RBM39 (RNA binding motif protein 39)
- ABCA1 (ATP binding cassette subfamily A member 1)
- FMNL2 (formin like 2)
- LDHA (lactate dehydrogenase A)
- PFKP (phosphofructokinase, platelet)
- MACF1 (microtubule actin crosslinking factor 1)
- HSPA8 (heat shock protein family A (Hsp70) member 8)
- SPTAN1 (spectrin alpha, non-erythrocytic 1)
- AFF4 (ALF transcription elongation factor 4)
- SHB (SH2 domain containing adaptor protein B)
- PCBP2 (poly(rC) binding protein 2)
- BHLHE40 (basic helix-loop-helix family member e40)
- CSDE1 (cold shock domain containing E1)
- PPP1R18 (protein phosphatase 1 regulatory subunit 18)
- CKAP5 (cytoskeleton associated protein 5)
- PHF21A (PHD finger protein 21A)
- YWHAZ (tyrosine 3-monooxygenase/tryptophan 5-monooxygenase activation protein zeta)
- TOP2A (DNA topoisomerase II alpha)
- ACTN4 (actinin alpha 4)
- RBPJ (recombination signal binding protein for immunoglobulin kappa J region)
- SERINC1 (serine incorporator 1)
- SDC4 (syndecan 4)
- DDIT4 (DNA damage inducible transcript 4)
- ARFGEF3 (ARFGEF family member 3)
- CRIM1 (cysteine rich transmembrane BMP regulator 1)
- DYNC1H1 (dynein cytoplasmic 1 heavy chain 1)
- PTGES3 (prostaglandin E synthase 3)
- CTNNB1 (catenin beta 1)
- IFIT3 (interferon induced protein with tetratricopeptide repeats 3)
- PTPRJ (protein tyrosine phosphatase receptor type J)
- LCORL (ligand dependent nuclear receptor corepressor like)
- HSP90B1 (heat shock protein 90 beta family member 1)
- MCL1 (MCL1 apoptosis regulator, BCL2 family member)

Decreased expression (100):
GAPDH, GLIS3, FTL, DCBLD2, IQCJ-SCHIP1, HLA-B, RPS6, FTH1, RPS24, RPL23, TMSB10, HMGA2, BICC1, MT2A, RPL35A, RPL9, RPLP1, IMMP2L, CDH13, TPT1, PAPPA, MAGI2, RPL37A, RPS8, VCL,
RPLP2, IER3, RPS19, PALLD, RPS3, RPS12, CD44, TMEM132D, GPC6, HSPA5, FRMD4A, MAML2, NABP1, TFPI, KYNU, RPL31, RPL26, COL1A1, ACTG1, RPS16, EFNA5, RACK1, PTPRK, RPL35, OSMR,
MARCKS, ASTN2, RPL11, ASPH, CXCL8, TAPBP, NHS, S100A9, GNB1, RPS13, RPL36, PLSCR1, RPL34, INTS6, FLOT1, IGF2BP3, SMYD3, ANKRD1, RPL28, NR3C1, FER, RPS27, LOX, MORF4L2, RPL39,
CTSD, RAB2A, EXT1, PRKN, ZSWIM6, SOX5, EGR1, EIF4G3, SLC38A2, NAV1, RPS14, RPL27, RPLP0, RBMS3, RPS5, DLG1, STXBP5, INHBA, RPL12, RPS29, BRIP1, PARD3, PPP3CB, SAMD3, NCOA7
